Gene set: Down-regulated Genes In Cerebellum Of 10 Mon HD Q175 Mice Vs Q20 GSE73468
Species: Homo sapiens
Database: Enrichr library HDSigDB Human 2021
Study: GSE73468
Set type: gene signatures collected for Huntington's disease research
Resource: https://www.hdinhd.org/

Genes (1797):
A1CF, A2M, A4GALT, ABAT, ABCA2, ABCC12, ABCC4, ABCC8, ABCG4, ABHD14A, ABHD14B, ABHD15, ABHD3, ABHD6, ABR, ACACB, ACAN, ACLY, ACO2, ACOT11, ACOT13, ACOX1, ACRBP, ACSL3, ACSL6,
ACSS1, ACSS2, ACTA2, ACTN3, ACTR1A, ADAM23, ADAM8, ADAMTS10, ADAMTS2, ADAMTS20, ADAMTS3, ADAMTS4, ADAMTSL4, ADAT1, ADCY1, ADCY2, ADCY4, ADCY9, ADGB, ADGRA2, ADGRE2, ADGRE5, ADGRF2P, ADGRF4, ADGRF5,
ADGRL2, ADGRL4, ADGRV1, ADHFE1, ADM2, AEBP1, AEN, AFAP1L1, AFMID, AGBL2, AGBL4, AGT, AHCYL1, AHCYL2, AIFM3, AIRN, AJAP1, AJM1, AK3, AK5, AK7, AKAP8L, AKNA, ALAD, ALDH1A1,
ALDH1L1, ALDH1L2, ALDH3A2, ALDH5A1, ALDH6A1, ALDOC, ALKBH6, ALPK1, ALPK2, ALPL, ALS2, ALS2CL, AMIGO1, AMIGO2, AMIGO3, AMOT, AMOTL1, AMPD2, AMY1A, AMY1B, AMY1C, AMY2A, AMY2B, AMZ1, ANGPTL2,
ANK1, ANKRD13B, ANKRD33B, ANKRD34C, ANKRD45, ANKRD55, ANO4, ANTXR1, ANXA11, ANXA6, ANXA8, ANXA8L1, AP1G2, AP4B1, AP5Z1, APEH, APLN, APOBEC2, APPL2, AQP4, AQP6, ARHGAP20, ARHGAP24, ARHGAP26, ARHGAP31,
ARHGAP32, ARHGAP4, ARHGAP42, ARHGAP5, ARHGEF10, ARHGEF2, ARHGEF26, ARHGEF33, ARHGEF37, ARHGEF39, ARL3, ARMH4, ARRB1, ARSA, ARSG, ART3, ASAH2, ASAP1, ASB2, ASNS, ASPA, ASPNAT, ASRGL1, ATF7, ATIC,
ATL2, ATP1A2, ATP1B1, ATP1B2, ATP1B3, ATP2A2, ATP2A3, ATP2B2, ATP2B4, ATP6V0E1, ATPSCKMT, ATRNL1, AVIL, BAG3, BAIAP2, BAIAP2L1, BBOX1, BCAM, BCAT1, BCAT2, BCL11A, BCL7B, BCS1L, BGN, BHLHE40,
BICC1, BMF, BMP1, BMP6, BNC2, BNIPL, BSG, BTBD3, BTG1, CA11, CA2, CA4, CA5B, CA7, CA8, CA9, CABLES1, CABP1, CABP2, CABP7, CACHD1, CACNA1S, CACNA2D2, CACNA2D3, CACNB2,
CACNG2, CAD, CALB1, CALR, CAMK1D, CAMK1G, CAMK2A, CAMKK1, CAMKK2, CAPNS1, CAPNS2, CARD10, CARNS1, CASQ2, CAST, CAT, CATIP, CATSPER2, CBLN1, CBLN3, CBS, CCDC120, CCDC146, CCDC148, CCDC159,
CCDC163, CCDC169, CCDC170, CCDC187, CCDC191, CCDC28B, CCDC3, CCDC63, CCDC69, CCK, CCKBR, CCNG1, CCSAP, CD300A, CD300C, CD300LD, CD300LF, CD38, CD55, CD81, CDC42EP2, CDC42SE1, CDC50CP, CDH12, CDH23,
CDH5, CDH6, CDHR3, CDHR4, CDIPTOSP, CDK14, CDK16, CDK18, CDS1, CEACAM1, CEACAM5, CEACAM6, CEACAM7, CEP104, CEP290, CEP72, CEP76, CEP95, CERCAM, CERK, CFAP100, CFAP206, CFAP251, CFAP263, CFAP44,
CFAP46, CFAP52, CFAP54, CFAP61, CFAP65, CFAP74, CFP, CGNL1, CHAD, CHI3L1, CHIA, CHID1, CHN1, CHN2, CHRM1, CHRNA3, CHRNA4, CHRNB2, CHRNB4, CHST11, CHST8, CIAO3, CIMAP1B, CIZ1, CKMT1A,
CKMT1B, CLCN1, CLCN2, CLDN10, CLDN11, CLEC16A, CLEC2L, CLIP4, CLMN, CLN5, CLSTN2, CLSTN3, CLU, CLUH, CMKLR1, CMTM5, CMYA5, CNKSR2, CNNM4, CNPY1, CNR1, CNTF, CNTFR, CNTN2, CNTN3,
CNTNAP1, CNTNAP5, COASY, COG4, COL18A1, COL1A2, COL20A1, COL23A1, COL24A1, COL26A1, COL27A1, COL4A2, COL4A5, COL5A1, COL6A3, COL7A1, COLEC12, COLQ, COPG1, COQ8A, COQ8B, CORIN, CORO6, CPAP, CPEB1,
CPLX3, CPM, CPNE5, CPNE6, CPNE9, CPT1B, CPXM2, CR2, CRABP2, CRACD, CRACDL, CREB3L2, CREG1, CRHR1, CRIPTO, CRIPTO3, CRISPLD2, CROCC, CRTAC1, CRYAB, CSAD, CSGALNACT1, CSRP1, CTH, CTSA,
CTSW, CYB561, CYB5R1, CYP11A1, CYP27A1, CYP2D6, CYP2D7, CYP2S1, CYP46A1, CYP4F11, CYP4F12, CYP4F2, CYP4F3, CYS1, CYTH3, CYTL1, DAAM2, DACT1, DACT2, DAGLA, DALRD3, DAO, DBNDD2, DBP, DBX2,
DCDC2B, DCLK3, DCPH1, DDI2, DDIT3, DEF8, DEGS1, DENND10, DENND10P1, DENND2B, DENND4B, DERL1, DES, DESI1, DGCR2, DGKH, DGKZ, DGLUCY, DHCR24, DHDDS, DHPS, DHRS11, DHRS7B, DIPK1C, DIRAS2,
DLEC1, DLK1, DMAC2, DMBT1L1, DMP1, DNA2, DNAH1, DNAH10, DNAH11, DNAH2, DNAH3, DNAH6, DNAH7, DNAI1, DNAI2, DNAI3, DNAI4, DNAJB2, DNAJC16, DNAJC28, DNALI1, DNASE1L2, DNASE2, DNER, DNHD1,
DNM1, DOC2B, DOC2GP, DOCK5, DOCK6, DOK3, DPP7, DPY19L1, DRC11, DRC12, DRC3, DRD2, DRD5, DSCAM, DTNB, DUSP10, DUSP19, DUSP5, DYM, DYNLT1, DYSF, E2F1, E2F7, EBP, ECHDC1,
ECM1, ECM2, EDA, EDEM2, EDIL3, EDNRB, EEF1AKMT1, EFCAB14, EFCC1, EFEMP1, EFEMP2, EFHD1, EFNB3, EGLN3, EHBP1L1, EHD2, ELF3, ELFN2, ELK1, ELN, ELOVL1, ELOVL7, EMP2, ENC1, ENO2,
ENO3, ENPP4, ENTPD2, ENTPD3, ENTPD4, EPB41L1, EPHA10, EPHA2, EPHA4, EPHB3, EPHB4, EPHX1, EPHX2, EPN3, EPS8L2, ERBB3, ERBIN, ERMN, ESPL1, ESRRB, ESRRG, ESYT1, ETNPPL, EVPL, EXTL1,
EYA2, FA2H, FAAP20, FABP5, FABP5P3, FADS1, FADS2, FADS6, FAM107B, FAM117A, FAM131B, FAM135B, FAM174B, FAM174C, FAM20A, FAM20C, FAM43B, FAM53B, FAM89A, FAR2, FARP1, FARP2, FAT2, FBF1, FBLN1,
FBLN5, FBLN7, FBN1, FBXO2, FBXO40, FBXW5, FDXR, FER1L5, FGD3, FGD5, FGF1, FGF11, FGF18, FGFR2, FGFR3, FGGY, FHIP1A, FHIP1B, FHIP2B, FHL2, FLRT1, FLT3, FN1, FN3K, FNBP1,
FOXJ1, FOXN3, FOXRED2, FPGT, FRAS1, FRMD5, FRMPD3, FRMPD4, FSTL1, FSTL4, FTH1, FUCA1, FXYD1, FXYD3, FYCO1, FZD10, FZD10-AS1, FZD7, GABBR1, GABBR2, GABPB2, GABRB1, GABRD, GABRR2, GAD1,
GAL3ST1, GALNT14, GALNT15, GALNT16, GALR1, GAMT, GANAB, GANC, GARNL3, GAS2L2, GAS7, GATM, GBF1, GBX1, GCDH, GCHFR, GCNT1, GDF10, GDF11, GDPD2, GDPD4, GFM2, GFOD1, GFPT2, GFRA2,
GFY, GGACT, GGCT, GGT5, GIPC2, GJA1, GJB1, GJB2, GJC3, GLI1, GLI2, GLI3, GLMP, GLRA1, GLS2, GLTP, GLUL, GMPPA, GNAL, GNAO1, GNG13, GNMT, GPAM, GPANK1, GPC6,
GPCPD1, GPLD1, GPR180, GPR26, GPR37, GPR63, GPRC5B, GPRC5C, GPT, GPX3, GRAMD1B, GRAMD1C, GRB14, GRB7, GRIA3, GRID2, GRID2IP, GRIK1, GRIK3, GRIK4, GRIN2B, GRIP1, GRIP2, GRK3, GRK5,
GRM2, GRM3, GRM4, GRM7, GSKIP, GSN, GSS, GSTM1, GSTM2, GSTM5, GUCA1B, H2BC11, H6PD, HABP4, HACL1, HAP1, HAPLN2, HAPLN4, HBEGF, HCN2, HCN4, HDAC10, HDC, HDLBP, HEATR5A,
HEG1, HEMK1, HEPACAM, HEPH, HES6, HEXD, HEY2, HHATL, HIPK4, HLF, HMGCS1, HMGCS2, HNRNPM, HOMER3, HPCAL1, HPN, HR, HRH3, HS3ST2, HS3ST4, HSD11B1, HSD17B8, HSD3B7, HSPA12A, HTR1B,
HTR5A, HTR7, HTRA1, HTRA3, HTT, HUNK, HYAL1, ICE1, ICMT, ICOSLG, ID2, ID3, ID4, IDH2, IDUA, IFT122, IFT140, IFT80, IGDCC4, IGF2, IGFBP3, IGFBP5, IGHM, IGSF1, IKBKE,
IL11RA, IL1RAP, IL20RB, IL33, IL4R, IL6ST, ILDR2, INA, INF2, INHBB, INPP5A, INPP5E, INPP5J, INPPL1, INSYN2A, INTS7, IPO5, IQCC, IQSEC3, IQUB, IRAG1, ISLR, ITGA10, ITGA7, ITGB4,
ITGB5, ITGB7, ITIH2, ITIH3, ITIH5, ITPKA, ITPKB, ITPR1, IVD, JADE2, JAML, JCAD, JHY, JOSD2, JPH2, JPH4, KALRN, KANK4, KASH5, KCNA2, KCNA6, KCNAB2, KCNB1, KCNC1, KCNC2,
KCNC3, KCNC4, KCNG1, KCNG4, KCNH7, KCNIP1, KCNIP2, KCNIP4, KCNJ10, KCNJ11, KCNJ9, KCNK10, KCNK13, KCNMA1, KCNMB2, KCNN2, KCNQ2, KCNQ5, KCNS2, KCNS3, KCNV2, KCTD12, KCTD13, KDM2B, KHNYN,
KIAA0930, KIAA1210, KIAA1217, KIAA1671, KIAA2012, KICS2, KIF13B, KIF17, KIF1C, KIF21B, KIF3C, KIF6, KIF9, KIT, KITLG, KLC2, KLHDC7A, KLHL34, KLK6, KMT5A, KMT5C, KNOP1, KNSTRN, KRI1, KTN1,
LAMA1, LAMA3, LAMA5, LAMB2, LAMC3, LAMP1, LAMP5, LANCL1, LAPTM4B, LARP1, LCAT, LDB3, LDHB, LDHD, LDLRAP1, LGI2, LGI4, LHPP, LHX9, LIFR, LINC02210-CRHR1, LINGO4, LITAF, LIX1, LMLN,
LMO4, LMX1A, LONRF3, LPAR1, LPGAT1, LRIG1, LRP4, LRP5, LRRC23, LRRC56, LRRC75B, LRRC8A, LRRFIP1, LRTM3, LRTOMT, LTBP2, LTBP3, LURAP1, LUZP1, LY6G6D, LY6G6E, MAG, MAGT1, MAL, MAMSTR,
MAN2A2, MANBA, MANEAL, MAP1A, MAP3K12, MAP3K20, MAP4, MAP7, MAP7D2, MAPK12, MAPKAPK3, MARS1, MARVELD2, MAST3, MAST4, MAVS, MBD6, MBP, MCAM, MCF2, MCHR1, MCM2, MDFI, MDK, ME2,
MEGF10, MEGF11, MEIG1, MEIS2, MELTF, METTL17, MFAP2, MFGE8, MFSD2B, MGAT4B, MGAT5, MIA, MICA, MICALL1, MICB, MICOS10-NBL1, MIF4GD, MIMS2, MIPEP, MIR100HG, MKRN3, MLEC, MLST8, MMD2, MME,
MMEL1, MMP15, MMP17, MMP23B, MMP28, MN1, MOBP, MOG, MON1B, MORC2, MORN1, MOXD1, MPP4, MPRIP, MPZL2, MPZL3, MRC2, MRGPRF, MRM1, MRO, MROH1, MROH7, MRPL17, MRPS6, MRRF,
MSANTD1, MSANTD3-TMEFF1, MSH5, MSLNL, MSMO1, MT3, MTCL1, MTHFD2, MTRFR, MTSS1, MTTP, MTUS2, MUC3A, MUC3B, MUS81, MUSTN1, MVP, MXRA7, MYBPC1, MYBPC3, MYCBPAP, MYH11, MYL9, MYLK, MYO10,
MYO15A, MYO18A, MYO1A, MYO1B, MYO1D, MYO5B, MYO5C, MYOC, MYOF, MYORG, MYRF, MYRIP, NAA11, NAAA, NAB2, NACC2, NAPA, NAT8, NAT8B, NBAS, NBEAL2, NBL1, NCS1, NDNF, NDOR1,
NDRG1, NDRG2, NEAT1, NEB, NEBL, NECAB2, NEFH, NEFM, NEK2, NEK5, NELL1, NEMP1, NEU2, NFASC, NFE2L1, NFIC, NFKBIE, NGEF, NGFR, NIBAN1, NIBAN2, NIBAN3, NID1, NINL, NIPAL4,
NKAIN1, NKAIN4, NLRC3, NLRP10, NMRAL1, NNAT, NOMO1, NOMO2, NOMO3, NOS1, NPR1, NPTX2, NPY1R, NR1D1, NR1H3, NREP, NRG1, NRSN2, NSDHL, NSG1, NSUN2, NT5DC3, NT5M, NTNG1, NTRK2,
NTSR2, NUBP2, NUDT18, NUDT8, NUPR1, NWD1, NWD2, NXPH3, NYNRIN, NYX, OAF, OARD1, OBSCN, OCIAD2, ODAD4, ODC1, ODF2, OGDH, OGDHL, OGN, OLFML1, OLFML2A, OPCML, OPTC, ORAI3,
OSBPL5, OSCP1, OSTF1, OSTN, OVGP1, P2RX5, P2RX6, P3H3, P4HB, PACS2, PACSIN2, PACSIN3, PADI2, PAGR1, PALM2AKAP2, PAMR1, PAN2, PAPPA, PAPSS2, PAQR6, PAQR7, PARD3B, PARP3, PARVB, PATJ,
PBX2, PBXIP1, PC, PCOLCE, PCP4, PCP4L1, PCSK6, PCYT2, PDCD7, PDE2A, PDE5A, PDE7B, PDE8A, PDGFB, PDIA4, PDK2, PDLIM2, PDRG1, PEAK1, PECAM1, PEDS1, PEDS1-UBE2V1, PEMT, PER3, PERM1,
PEX5L, PFKM, PGF, PHACTR2, PHF11, PHGDH, PHKG1, PHTF1, PHYHD1, PHYHIP, PIDD1, PIEZO1, PIGA, PIGQ, PIGS, PIGT, PIK3C2B, PIP4K2A, PITPNC1, PITPNM2, PITPNM3, PITRM1, PIWIL2, PKD2L1, PKP4,
PLA2G3, PLA2G4C, PLA2G7, PLAC9, PLAGL1, PLBD2, PLCB3, PLCH1, PLCL1, PLD1, PLEKHA7, PLEKHB1, PLEKHD1, PLEKHF1, PLEKHG4, PLEKHH1, PLEKHO2, PLIN3, PLK5, PLLP, PLN, PLOD1, PLP1, PLPPR5, PLS1,
PLTP, PLVAP, PLXDC1, PLXNA3, PLXNA4, PLXNB1, PM20D1, PMP22, PNKD, PNMA8B, PNPLA7, PNPO, PODNL1, PODXL, POLB, PORCN, POU3F2, PPFIBP2, PPIP5K1, PPM1F, PPP1R16B, PPP1R17, PPP1R1A, PPP1R1B, PPP1R3C,
PPP1R7, PPP2R5D, PPP4R4, PPT2, PRDM16-DT, PRDM7, PRDM9, PRDX6, PRELID3A, PRELP, PRICKLE1, PRICKLE2, PRKACA, PRKCA, PRKCD, PRKCG, PRKG1, PRMT8, PROCA1, PRODH, PRPF31, PRPS2, PRR14L, PRR15L, PRR18,
PRR5L, PRRT1, PRSS53, PRXL2A, PSAP, PSD, PSD2, PSG1, PSG3, PSG4, PSG6, PSG7, PSG8, PSG9, PSTPIP2, PTGDS, PTGFR, PTGS1, PTHLH, PTK2B, PTPN13, PTPN22, PTPN5, PTPRB, PTPRH,
PTPRK, PTPRM, PTPRT, PTPRU, PUS1, PVALB, PVT1, PYCR1, PYGB, PYGM, PYGO1, PYROXD2, QDPR, QKI, RAB11FIP1, RAB11FIP4, RAB11FIP5, RAB37, RAB3D, RABL6, RAD1, RALY, RAP1GAP2, RAPGEF3, RAPGEF5,
RARRES2, RASAL1, RASD2, RASGRP2, RASL11B, RASSF2, RAVER2, RBP1, RBPMS2, RCAN2, RCOR2, RDH5, REC8, REEP2, REEP4, REEP6, REPS1, RET, RETSAT, RFLNB, RFNG, RFX4, RGL1, RGL3, RGS10,
RGS16, RGS6, RGS8, RHBDD2, RHBDL3, RHO, RHOBTB2, RHOG, RHOU, RIC3, RIDA, RIMBP2, RIMKLB, RIMS4, RIPK4, RIPOR2, RMI2, RMND1, RNASEH2A, RNF123, RNF157, RNF19B, RNF207, RNH1, ROR1,
RORC, RPH3A, RPN2, RPP25, RPS6KA2, RRAS, RREB1, RSPH1, RSPH10B, RSPH10B2, RSPH4A, RSPH9, RTKN, RTN4, RUSF1, RYR1, S100B, S1PR1, SAMD1, SAMD12, SARM1, SARS1, SAXO2, SBK1, SBK3,
SCARA5, SCD, SCG2, SCN2B, SCN4B, SCNM1, SCNN1G, SDC1, SDC4, SDF2L1, SDF4, SDK2, SEBOX, SEC14L2, SEC14L4, SEC14L5, SELENBP1, SELENON, SELENOP, SELENOS, SEMA3C, SEMA3F, SEMA4A, SEMA7A, SENP2,
SENP3, SEPTIN11, SEPTIN3, SEPTIN4, SEPTIN5, SERPINA9, SERPINB1, SERPINB6, SERPIND1, SERPINF1, SERPINH1, SESN2, SEZ6L, SEZ6L2, SFSWAP, SFXN4, SFXN5, SGF29, SH2D4B, SH3PXD2A, SH3PXD2B, SHANK2, SHB, SHCBP1L, SHISA4,
SHISA6, SHISA7, SHISAL1, SHKBP1, SIDT2, SILC1, SIPA1L1, SIRPA, SIRPB1, SIRPG, SKI, SLC12A2, SLC14A1, SLC16A11, SLC16A9, SLC17A9, SLC1A2, SLC1A5, SLC1A6, SLC20A1, SLC20A2, SLC22A2, SLC22A6, SLC24A2, SLC24A4,
SLC25A22, SLC25A25, SLC25A29, SLC25A35, SLC25A37, SLC27A2, SLC29A1, SLC29A3, SLC30A3, SLC37A2, SLC38A1, SLC38A3, SLC39A11, SLC39A12, SLC39A13, SLC39A2, SLC41A1, SLC41A3, SLC44A1, SLC46A1, SLC48A1, SLC49A3, SLC4A1, SLC4A2, SLC4A4,
SLC50A1, SLC5A5, SLC5A6, SLC66A1, SLC6A11, SLC6A12, SLC6A13, SLC6A17, SLC6A19, SLC6A5, SLC6A6, SLC6A9, SLC7A10, SLC7A11, SLC7A14, SLC7A3, SLC9A3, SLC9B2, SLCO4A1, SLIT1, SLIT2, SMAD3, SMAD9, SMARCD2, SMARCD3,
SMG1, SMIM1, SMIM35, SMIM5, SMO, SMOX, SNED1, SNN, SNRK, SNTB1, SNTG1, SNX19, SNX33, SOAT1, SOD1, SOD3, SORBS3, SORCS2, SORCS3, SORT1, SPACA6, SPACDR, SPAG5, SPAG6, SPARC,
SPARCL1, SPART, SPECC1, SPHK1, SPNS2, SPOCK2, SPOCK3, SPSB2, SPTAN1, SPTBN2, SPX, SRCIN1, SRGAP1, SRGAP2, SRL, SRRM1, SSC5D, SST, ST3GAL1, ST3GAL3, ST3GAL4, ST3GAL5, ST6GAL1, ST6GALNAC2, ST8SIA1,
ST8SIA5, STAC, STAC2, STAC3, STAP2, STAT2, STAT6, STC2, STEAP2, STK17B, STK35, STMN1, STMN4, STOML2, STOML3, STRIP2, STUM, STX1B, SULF1, SUN2, SUSD2, SV2C, SVEP1, SVIL, SYCP2,
SYNDIG1, SYNE2, SYNE3, SYNE4, SYNM, SYNPO, SYNPO2, SYPL1, SYPL2, SYT10, SYT12, SYT7, SYTL1, TAFA1, TAGLN, TANGO2, TARS2, TBC1D4, TBC1D9B, TBL2, TCAP, TCIRG1, TCN2, TEC, TEDC2,
TEF, TELO2, TENM3, TENM4, TEX2, TEX261, TF, TH, THPO, THSD4, THSD7A, THY1, TIAM1, TIMELESS, TIMP3, TIMP4, TLE2, TLN2, TM6SF1, TMBIM1, TMC4, TMCO6, TMEFF1, TMEM106C, TMEM109,
TMEM120B, TMEM121B, TMEM125, TMEM129, TMEM132A, TMEM141, TMEM143, TMEM150C, TMEM151B, TMEM178B, TMEM179, TMEM184A, TMEM200B, TMEM205, TMEM229B, TMEM231, TMEM240, TMEM245, TMEM250, TMEM266, TMEM47, TMEM50B, TMEM52, TMEM62, TMEM63A,
TMEM91, TMEM97, TMIE, TMT1A, TMTC1, TNFAIP2, TNFAIP6, TNFRSF21, TNFRSF4, TNFSF12, TNFSF12-TNFSF13, TNFSF13, TNN, TNNT1, TNPO2, TNS1, TNS2, TNXA, TNXB, TOMM34, TOMT, TOR4A, TP73, TPCN1, TPM2,
TPP1, TPPP, TPPP3, TPRA1, TPRKB, TPRN, TRABD2B, TRAP1, TRIM2, TRIM36, TRIM59, TRIM62, TRIM9, TRIOBP, TRMU, TRPC3, TSHZ2, TSLIG1, TSPAN11, TSPAN14, TSPAN15, TSPAN18, TSPAN2, TSPAN4, TSPAN9,
TSPYL2, TSSK5P, TTC12, TTC16, TTC21A, TTC34, TTC7A, TTC8, TTLL11, TTLL3, TTLL4, TTLL5, TTYH1, TTYH2, TUBA4A, TUBA8, TUBB2A, TUBB3, TUBB4A, TUBB4B, TUBG1, TUFM, TWSG1, TXNDC5, TXNL4A,
TYRO3, U2AF1L4, UBAP1L, UBB, UBC, UBXN10, UCMA, UGT1A6, UGT8, ULK4, UNC13D, UNC5B, UNC5D, USH1G, USP28, USP54, VAMP1, VANGL1, VARS1, VAV2, VCL, VGLL4, VIPR2, VSNL1, VSTM2A,
VSTM5, VTN, VWA1, VWA3A, VWA5B1, VWA7, VWC2, VWC2L, WARS1, WASHC2A, WASHC2C, WBP1, WDR31, WFS1, WHRN, WIF1, WIPF3, WNK1, WNT2B, WNT3, WNT7A, WSCD2, WWC1, WWOX, XK,
XXYLT1, YBX2, YWHAH, ZBTB18, ZBTB40, ZBTB7C, ZCWPW1, ZDHHC14, ZDHHC24, ZFHX3, ZFYVE19, ZIC4, ZKSCAN8, ZMAT4, ZMYM6, ZMYND10, ZMYND8, ZNF384, ZNF385C, ZNF398, ZNF467, ZNF687
